Gene list: TAOK1
Species: Homo sapiens
Database: Harmonizome dataset CM4AI KOLF21J CRISPRi Gene Perturbation Atlas
Description: TAO kinase 1.  (NCBI Entrez Gene Database, 57551)
Set type: gene perturbation
Association: gene-gene perturbation associations by differential expression of gene A following perturbation of gene B
Measurement: gene expression by RNA-seq

Increased expression (267):
OR2A7, LIPN, SERPINA10, GNLY, RAI2, CD200R1L, RSPH6A, CYP2E1, NCMAP, ZFP57, PDYN, TNNI1, HES3, RIMBP2, FAM180B, LAX1, ELAVL4, SLC22A16, SYCP1, MAMSTR, GJA5, SIX2, SIX6, PLEKHG7, CD96,
PDE6C, CSRP3, SPOCK2, CHADL, TBX15, AZGP1, ZBTB42, CXCL1, PTGER2, GNAT3, LCN12, GLRA3, DCAF4L1, KCNE2, STX3, GMNC, FOXJ1, PNOC, NPIPA8, MMP28, SLC5A11, SLC39A4, PDZD9, APLN, CCDC63,
OR2AG1, CCL5, GJB3, SLC22A13, CSMD3, LILRB3, RSPO3, MUSK, GABRA2, CA6, CORO6, LRTM3, DNAI7, ANGPTL8, STYXL2, NECTIN4, GBP6, SPRR2F, MLN, SLC2A7, TREX2, OR52E5, ABCA9, GATA6, OSTN,
PLAAT2, RNF227, TEX53, TEX50, CIMAP1D, H2BK1, LOC124906010, RAMACL, RHEX, SMIM35, IHO1, TENT5D, ITPRID1, MPIG6B, ALKAL1, GPSM2, FAM107A, CNGA4, COL6A6, PSAPL1, IL31RA, CHRD, CHODL, NXPE1, ITK,
ZBTB16, PCDHB10, PTPRM, SVEP1, DDX60L, LIPC, CIDEB, TMEM236, ASIC4, LRRC73, ARMC12, TIMD4, SAMD15, VCX3B, NPFF, PIWIL1, LECT2, ESR1, BHLHA9, DMBX1, OR2A12, ATP13A5, EBF2, ERICH6B, ABTB1,
SLC6A13, CPA3, CPA2, LMOD2, COX7B2, THBD, KLK15, DCDC2B, PCDHA11, SLC31A2, NOX3, GCOM1, CRYBB3, LRRC43, CCL27, TMEM132E, TSNAXIP1, CH25H, TCEA3, GRIN1, SLC13A5, EFCAB9, C6orf163, ADORA3, CYP2C18,
TTC16, TEX11, SERPINB8, OPTC, MGP, MEPE, CLEC18A, C22orf31, DRC1, TMEM255A, ZPBP, GJC2, GSDMA, ART1, GPR149, IGIP, C1orf105, ZNF843, KLK6, SAMD9, ADAP1, IGSF6, SLC17A8, SCNN1B, B4GALNT1,
PLAC8, INSM1, SH2D1A, RIBC1, TRHR, GHRH, PFKFB1, DNAH8, SCIN, THEM5, ST8SIA4, LHX1, ANXA1, MFNG, CYSRT1, ADRA1D, GPR78, OR14A2, AOC1, CLNK, ACADL, WFDC13, PADI1, TGM4, TTC34,
DMRTC1, EVPL, HIC1, MT1A, MST1, KLLN, PIK3C2G, ADIRF, SHOX, ZNF385C, DENND6B, KMO, MPL, OR5AN1, KCNJ10, RNF39, KRTAP5-2, FAM110D, NBPF3, TRPM5, NOS2, APOL6, ZNF582, ERN2, LAT,
EPHX4, RAB27B, APBB2, SPP1, KCTD20, FAM186A, TNIK, TSPAN16, MEOX2, SLC35B1, NSF, LNX2, SMIM13, RERG, STRN, TMEM123, GALNS, SND1, SDHC, CCL26, TPM1, CNGA1, PTPN14, FSIP2, CRNKL1,
NSMCE2, STX2, SMPD4, CELSR3, TASP1, FXYD1, CNTNAP5, SERINC5, LGALS3, ZBTB26, FANCG, KIAA0825, SLC52A3, RRAGA, ZBED4, BBS9, LOC124900192

Decreased expression (128):
- GPNMB (glycoprotein nmb)
- LHX6 (LIM homeobox 6)
- STEAP1 (STEAP family member 1)
- MYL5 (myosin light chain 5)
- MYL3 (myosin light chain 3)
- VCX (variable charge X-linked)
- KLHDC8B (kelch domain containing 8B)
- COQ6 (coenzyme Q6, monooxygenase)
- COL15A1 (collagen type XV alpha 1 chain)
- FGF4 (fibroblast growth factor 4)
- VENTX (VENT homeobox)
- RPL24 (ribosomal protein L24)
- PADI3 (peptidyl arginine deiminase 3)
- GNB4 (G protein subunit beta 4)
- FLNC (filamin C)
- IL17C (interleukin 17C)
- TNFSF9 (TNF superfamily member 9)
- TET1 (tet methylcytosine dioxygenase 1)
- TPH1 (tryptophan hydroxylase 1)
- THOC6 (THO complex subunit 6)
- EAPP (E2F associated phosphoprotein)
- LCN10 (lipocalin 10)
- DUSP10 (dual specificity phosphatase 10)
- SGPP2 (sphingosine-1-phosphate phosphatase 2)
- RUNDC3A (RUN domain containing 3A)
- POLR2J2 (RNA polymerase II subunit J2)
- PCDHB4 (protocadherin beta 4)
- ZNF17 (zinc finger protein 17)
- COX6B1 (cytochrome c oxidase subunit 6B1)
- TAOK1 (TAO kinase 1)
- S1PR5 (sphingosine-1-phosphate receptor 5)
- PPP2R1A (protein phosphatase 2 scaffold subunit Aalpha)
- MS4A15 (membrane spanning 4-domains A15)
- RGL4 (ral guanine nucleotide dissociation stimulator like 4)
- TRIM73 (tripartite motif containing 73)
- KDM6B (lysine demethylase 6B)
- ZNF256 (zinc finger protein 256)
- ORAI1 (ORAI calcium release-activated calcium modulator 1)
- ASB14 (ankyrin repeat and SOCS box containing 14)
- NME8 (NME/NM23 family member 8)
- ACOT1 (acyl-CoA thioesterase 1)
- NICN1 (nicolin 1, tubulin polyglutamylase complex subunit)
- OTOF (otoferlin)
- ZDHHC11B (zDHHC palmitoyltransferase 11B (putative))
- SLC41A2 (solute carrier family 41 member 2)
- JSRP1 (junctional sarcoplasmic reticulum protein 1)
- FBP1 (fructose-bisphosphatase 1)
- PLEKHN1 (pleckstrin homology domain containing N1)
- MISP3 (MISP family member 3)
- CHRNA3 (cholinergic receptor nicotinic alpha 3 subunit)
- SLC4A3 (solute carrier family 4 member 3)
- PRH1-TAS2R14 (PRH1-TAS2R14 readthrough)
- CNMD (chondromodulin)
- MORN5 (MORN repeat containing 5)
- LYPD5 (LY6/PLAUR domain containing 5)
- CD247 (CD247 molecule)
- CFAP90 (cilia and flagella associated protein 90)
- SHANK3 (SH3 and multiple ankyrin repeat domains 3)
- CCDC71 (coiled-coil domain containing 71)
- HHAT (hedgehog acyltransferase)
- GP1BA (glycoprotein Ib platelet subunit alpha)
- KLHDC1 (kelch domain containing 1)
- JPH4 (junctophilin 4)
- PAN2 (poly(A) specific ribonuclease subunit PAN2)
- FUT9 (fucosyltransferase 9)
- SFN (stratifin)
- CCDC166 (coiled-coil domain containing 166)
- ONECUT2 (one cut homeobox 2)
- PRDX2 (peroxiredoxin 2)
- ARL4C (ARF like GTPase 4C)
- LOC102723564 (E3 ubiquitin-protein ligase HERC2-like)
- SPRYD3 (SPRY domain containing 3)
- DSC2 (desmocollin 2)
- PTPRZ1 (protein tyrosine phosphatase receptor type Z1)
- SUN1 (Sad1 and UNC84 domain containing 1)
- BTF3 (basic transcription factor 3)
- IQSEC3 (IQ motif and Sec7 domain ArfGEF 3)
- RANBP2 (RAN binding protein 2)
- SELENBP1 (selenium binding protein 1)
- SP110 (SP110 nuclear body protein)
- ABCG1 (ATP binding cassette subfamily G member 1)
- SEC24A (SEC24 homolog A, COPII component)
- ETNK2 (ethanolamine kinase 2)
- CENPU (centromere protein U)
- UNC119 (unc-119 lipid binding chaperone)
- ROGDI (rogdi atypical leucine zipper)
- ZNF189 (zinc finger protein 189)
- DMXL1 (Dmx like 1)
- ALKBH4 (alkB homolog 4, lysine demethylase)
- REX1BD (required for excision 1-B domain containing)
- TNFRSF25 (TNF receptor superfamily member 25)
- CLVS1 (clavesin 1)
- ZNF540 (zinc finger protein 540)
- CLIC1 (CLIC family member 1)
- MARCHF5 (membrane associated ring-CH-type finger 5)
- VKORC1L1 (vitamin K epoxide reductase complex subunit 1L1)
- FKBP4 (FKBP prolyl isomerase 4)
- PRDX6 (peroxiredoxin 6)
- FBXO31 (F-box protein 31)
- SFXN4 (sideroflexin 4)
- PDZK1 (PDZ domain containing 1)
- CWC25 (CWC25 spliceosome associated protein)
- MRPL2 (mitochondrial ribosomal protein L2)
- TCEAL2 (transcription elongation factor A like 2)
- MCM4 (minichromosome maintenance complex component 4)
- MBLAC2 (metallo-beta-lactamase domain containing 2)
- RHOH (ras homolog family member H)
- PLPP1 (phospholipid phosphatase 1)
- SRI (sorcin)
- ZNF718 (zinc finger protein 718)
- PHTF2 (putative homeodomain transcription factor 2)
- LDAH (lipid droplet associated hydrolase)
- UBL5 (ubiquitin like 5)
- H2AC14 (H2A clustered histone 14)
- CSAD (cysteine sulfinic acid decarboxylase)
- RAB27A (RAB27A, member RAS oncogene family)
- SPTY2D1 (SPT2 chromatin protein domain containing 1)
- GRIK3 (glutamate ionotropic receptor kainate type subunit 3)
- OSGEP (O-sialoglycoprotein endopeptidase)
- C19orf84 (chromosome 19 open reading frame 84)
- MSS51 (MSS51 mitochondrial translational activator)
- RWDD2A (RWD domain containing 2A)
- VSTM2L (V-set and transmembrane domain containing 2 like)
- STC1 (stanniocalcin 1)
- SCUBE2 (signal peptide, CUB domain and EGF like domain containing 2)
- SCARF2 (scavenger receptor class F member 2)
- TMEM200B (transmembrane protein 200B)
- AARD (alanine and arginine rich domain containing protein)
